Set: PRMT4 CD34+ knockdown GSE46056
Species: Homo sapiens
Database: Enrichr library RNA-Seq Disease Gene and Drug Signatures from GEO
Study: GSE46056
Set type: genes differentially expressed between conditions of a GEO RNA-seq study
Resource: http://www.ncbi.nlm.nih.gov/geo/

Up-regulated or higher (497):
ABCC1, ABCC4, ABI1, ABLIM1, ACAT2, ACSL1, ACSL4, ACSS2, ACTG1, ACTR3, ADA2, ADD3, AHNAK, AHRR, AK4, AKAP13, AKNA, ALDOA, ALDOC, ALS2, AMPD3, ANKRD52, ANPEP, ANXA1, ANXA11,
ANXA2, ANXA4, ANXA5, ANXA6, AP2A1, AP2B1, ARAP1, ARF4, ARHGAP18, ARHGAP21, ARHGAP30, ARHGEF12, ARHGEF6, ARID3A, ARL6IP5, ARL8A, ARLN, ARPC2, ARPC3, ATP6AP1, ATP6V0C, ATP6V1B2, B2M, BAZ2A, BNIP3,
BRI3, BTG1, C12orf76, CAPG, CAPN1, CAPNS1, CAPZA2, CAPZB, CASP3, CASP4, CAT, CAVIN1, CBLB, CCNG1, CCNI, CCPG1, CD37, CD46, CD48, CD53, CD68, CDC42, CDK17, CDKN1C, CIC,
CIITA, CITED2, CLASP1, CLC, CLIC1, CLTC, CMIP, CNN2, CNST, CORO1B, CRBN, CREB3L2, CREG1, CRK, CSTB, CTDSP2, CTNNA1, CTNNB1, CTSA, CTSB, CTSD, CTSS, CTSZ, CTTNBP2, CXCL8,
CYB5R3, CYBB, CYFIP1, CYP51A1, DAP, DAPK1, DBI, DCTN2, DCTN4, DDIT4, DENND4A, DENND5A, DHCR7, DMTN, DMXL1, DOCK10, DOCK11, DUSP1, DUSP3, DYNC1H1, DYNLRB1, EEF1A1, EEF1G, EEF2, EGFL7,
EGLN1, EIF2AK1, EIF3F, EIF3L, EIF4EBP2, EIF4G3, ELF1, EMILIN2, ENO1, ENO2, ENPP2, EP300, EPB41, ERG, EVI2B, FAM107B, FAM171A1, FBXO11, FDFT1, FERMT3, FNBP1, FNBP1L, FOS, FOSB, FOXN3,
FRY, FSCN1, FTH1, FTL, FUCA1, FURIN, FXR1, FXYD5, G6PD, GAA, GABARAP, GALNT10, GAPDH, GAPT, GAS7, GBP2, GBP5, GCSAML, GIT2, GLG1, GLIPR1, GLUL, GM2A, GMPR, GNA12,
GNAI2, GNAQ, GOLGB1, GPNMB, GPX1, GRB2, GRINA, GRK2, GRN, HADHA, HBA1, HBD, HBG2, HBP1, HBS1L, HCK, HDAC5, HDLBP, HECTD1, HERC1, HEXA, HEXB, HIF1A, HIPK1, HLA-A,
HLA-B, HLA-C, HLA-DPA1, HLA-DPB1, HLA-DRA, HLA-E, HMGCS1, HMOX1, IDH1, IDI1, IFI30, IFNGR1, IL17RA, IL6R, IL6ST, ILRUN, INKA2, INPP5D, INSIG1, IQGAP1, IRAG2, IRF2BP2, ITGA5, ITGB2, ITM2B,
ITPR1, ITSN2, JAK1, JUN, JUNB, JUND, KDM2A, KDM3A, KDM5B, KDM6B, KLF13, KLF6, KLHDC3, KLHDC8B, KLHL24, KMT2A, KMT2C, LAMTOR1, LAPTM4A, LASP1, LAT2, LDHA, LDLR, LGALS3, LGALS8,
LGALS9, LIMS1, LIPA, LITAF, LMNA, LMO4, LPCAT2, LRP1, LRP12, LRP5, LSS, LXN, LYL1, LYZ, MACF1, MAGED2, MAN1A1, MANBA, MAP1A, MAP4K4, MAPK14, MAPK6, MAPRE2, MBNL1, MCFD2,
MCL1, MDM2, MIDN, MINK1, MKNK2, MKRN1, MLXIP, MORF4L1, MPO, MPP1, MT-CO1, MTHFR, MTRNR2L1, MTRNR2L12, MTRNR2L6, MTRNR2L8, MVD, MVP, MYCBP2, MYD88, MYH9, MYL6, MYO18A, MYO1F, MYO5A,
MYO9B, NAIP, NAMPT, NBPF14, NBR1, NCF1, NCKAP1L, NCOA3, NCOA4, NDRG1, NFE2, NFE2L3, NFKBIZ, NOP53, NOTCH1, NOTCH2, NPC1, NPC2, NRIP1, NUDT4, OAZ1, OPTN, ORAI2, ORAI3, P2RX1,
P2RX7, P2RY8, PACS1, PAPSS1, PBXIP1, PCBP2, PDCD4, PFKFB3, PFKFB4, PGD, PGK1, PHKB, PIK3IP1, PIM1, PKD1P5, PKN1, PLCL2, PLD3, PLIN2, PLIN3, PLXDC2, PLXNB2, PNPLA6, PNRC1, PPP1R15A,
PPP2R5A, PRDX1, PRKAR2B, PRKCB, PRMT2, PRNP, PRR13, PSAP, PSME4, PTAFR, PTGS1, PTPRC, PYGL, QPRT, R3HDM4, RAB11A, RAB32, RAB37, RAC2, RALA, RAPGEF2, RASGRP4, RASSF2, RB1CC1, RDX,
RETREG2, RGS1, RGS19, RHOC, RHOG, RIN3, RIOK3, RIT1, RNF11, RNF130, RNF213, RNF24, RNF44, ROCK1, RPL13A, RPL15, RPL28, RPS27, RPS6KC1, RRM2B, RTN4, RUNX3, S100A11, S100A9, SAMD9,
SAMSN1, SAT1, SC5D, SCARB2, SCD, SEC14L1, SELPLG, SERINC1, SESN3, SETX, SH3GLB1, SKAP2, SLC16A3, SLC35E2B, SLC38A2, SLC45A3, SLC7A11, SMG1, SMIM3, SNX2, SOD2, SORL1, SOX4, SP100, SPI1,
SPTBN1, SQSTM1, SREBF2, SRGN, SS18, STAB1, STARD4, STK4, STXBP5, SUN2, TAB2, TACC1, TALDO1, TAOK1, TAOK3, TAPBP, TBC1D17, TES, TFG, TGFBR2, TIMP2, TIPARP, TLE5, TMEM164, TMOD3,
TMSB10, TNFAIP3, TNFAIP8, TNFRSF1A, TNFSF10, TNIK, TNRC18, TNS3, TPM3, TPM4, TPP1, TPT1, TRAFD1, TRANK1, TRIB1, TRIM22, TRPC4AP, TSC22D1, TSC22D3, TSC22D4, TUBA1A, TXNRD1, UBC, UBR4, UBR5,
UBXN6, UNC45A, USF2, VAT1, VIM, VPS13C, VPS28, WASHC2A, WASHC2C, WIPF1, YPEL3, ZBTB4, ZEB2, ZFAND3, ZFAND6, ZMAT3, ZMIZ1, ZMYND8, ZNFX1, ZNRF1, ZSWIM8, ZYX

Down-regulated or lower (497):
AC010970, ACIN1, ACTN4, ACTR2, ADCY6, ADIPOR1, AGPAT1, AHCY, AK2, ANAPC1, ANK1, ANKRD27, ANP32B, ANP32E, APEX1, APOBEC3C, ARF3, ARFGAP2, ARHGAP11A, ARL8B, ARPP19, ASPM, ATAD2, ATP13A3, ATP1A1,
ATP2A3, ATP5F1A, ATP5F1B, ATP5PB, BAZ1B, BCAT1, BCLAF1, BRD2, BRI3BP, BSG, BUB1, C1QBP, C9orf78, CAD, CALM1, CALM2, CALM3, CALR, CANX, CAP1, CAPZA1, CBFB, CBX5, CCNA2, CCNB1,
CCND3, CCT2, CCT3, CCT4, CCT5, CCT6A, CCT7, CCT8, CD164, CD36, CD44, CD84, CDC50A, CDK4, CDK6, CENPF, CERS2, CFL1, CHCHD2, CHD4, CKS1B, CLCN4, CNOT1, CORO1C, CPA3,
CPOX, CPT1A, CSE1L, CSF2RB, CST3, CST7, CTDSP1, CTR9, CYCS, CYP1B1, DAZAP1, DAZAP2, DDOST, DDX18, DDX21, DDX39A, DDX3X, DDX5, DEK, DHFR, DHX15, DHX9, DIAPH1, DKC1, DNMT1,
DUT, ECH1, EDEM1, EEF1B2, EIF1, EIF3A, EIF3B, EIF3C, EIF4A1, EIF4B, EIF4G1, EIF4G2, EIF5, EIF5A, EIF5B, ELOVL5, ENSA, ESYT1, EWSR1, FADS1, FAM120A, FANCI, FARSA, FASN, FBXO7,
FCER1A, FDPS, FEN1, FKBP1A, FKBP4, FLNA, FUBP1, FUS, G3BP1, G3BP2, GALNT1, GANAB, GART, GATA2, GFI1B, GIGYF2, GNA15, GNB1, GNB2, GPSM3, GSPT1, GTF2I, H1-10, H2AX, H2AZ1,
H3-3A, H3-3B, HACD3, HCFC1, HDC, HDGF, HMGA1, HMGB1, HMGB2, HMGN1, HMGN2, HMMR, HNRNPA0, HNRNPA1, HNRNPA2B1, HNRNPA3, HNRNPAB, HNRNPC, HNRNPD, HNRNPDL, HNRNPF, HNRNPH1, HNRNPH3, HNRNPK, HNRNPL,
HNRNPM, HNRNPR, HNRNPU, HNRNPUL1, HPGD, HSP90AA1, HSP90AB1, HSP90B1, HSPA5, HSPA8, HSPA9, HSPD1, HSPG2, HSPH1, HYOU1, IARS1, ID2, IL9R, ILF2, ILF3, IMPDH2, INCENP, IPO5, ITGA2B, ITGB3,
KCNH2, KHSRP, KIF11, KIF2C, KPNA2, KPNB1, KRT1, LAPTM4B, LAPTM5, LARS1, LAT, LCP1, LDHB, LIG1, LMNB1, LMNB2, LRPPRC, LYPLA1, MACROH2A1, MAGED1, MAT2A, MCM2, MCM3, MCM4, MCM5,
MCM6, MCM7, MDH2, MED1, MEST, MICAL2, MIF, MKI67, MLC1, MLEC, MOB1A, MT-ATP6, MT-ATP8, MT-CO2, MT-CO3, MT-CYB, MT-ND1, MT-ND2, MT-ND4, MT-ND4L, MT-ND5, MT-ND6, MTATP6P1, MTDH, MTHFD1,
MYBL2, MYC, MYH10, NAA50, NAP1L4, NASP, NCAPD2, NCAPD3, NDC1, NET1, NFATC3, NIBAN2, NME2, NOLC1, NOP56, NOP58, NPM1, NSD2, NUCKS1, NUCLEOLIN, NUDT21, NUP188, NUP205, NUP210, NUSAP1,
ODC1, OGFRL1, P4HB, PA2G4, PABPC1, PAICS, PALM2AKAP2, PAPOLA, PARP1, PCNA, PDIA3, PDIA4, PDIA6, PDZD8, PF4, PFAS, PFN1, PHB1, PIEZO1, PIP4K2B, PJA2, PKM, PLEK, PLK1, POLE,
POLR1A, POLR2A, PPIA, PPIB, PPIF, PPM1G, PPP2CA, PPT1, PRG2, PRKDC, PRPF19, PRRC2A, PRRC2B, PTBP1, PTBP3, PTMA, PTP4A1, PTPN11, PTPN7, RAB1B, RAB27B, RACGAP1, RAD21, RAD23B, RAF1,
RAN, RANBP1, RBBP4, RBBP7, RBM8A, RBMX, RCC2, RDH11, RMND5A, RNF144A, RNPS1, RPA1, RPL10A, RPL12, RPL13, RPL18A, RPL23, RPL3, RPL32, RPL35, RPL37A, RPL4, RPL41, RPL5, RPL6,
RPL7, RPL8, RPLP0, RPN1, RPN2, RPS10, RPS16, RPS17, RPS18, RPS2, RPS20, RPS23, RPS3, RPS3A, RPS4X, RPS5, RPS6, RPS7, RPS8, RPSA, RRM1, RRM2, RRN3, RSL1D1, S100A4,
SAE1, SARAF, SCAMP2, SDCBP, SEC11A, SERBP1, SERINC3, SF1, SF3B1, SF3B3, SFPQ, SLC1A5, SLC20A1, SLC25A5, SLC25A6, SLC29A1, SLC2A3, SLC35A4, SLC38A1, SLC3A2, SLC43A3, SLC44A2, SLC7A1, SLC7A5, SMC1A,
SMC2, SMC4, SNRNP70, SNRPB, SNX17, SON, SRP72, SRRM2, SRRT, SRSF1, SRSF2, SRSF3, SRSF5, SRSF6, SRSF7, SSRP1, ST8SIA6, STARD7, STIP1, STK24, STMN1, STOM, SUMO3, SUPT16H, SYNCRIP,
TAF15, TAGLN2, TCEA1, TCP1, TFDP1, TFRC, THBS1, TIMELESS, TIMP1, TK1, TM7SF3, TMBIM1, TMC8, TMEM109, TMEM123, TMEM245, TMPO, TMSB4X, TNPO1, TOP2A, TOP2B, TOPBP1, TP53RK, TPR, TPSAB1,
TPX2, TRA2B, TRIM28, TRIM5, TTLL12, TUBA1B, TUBA1C, TUBB, TUBB4B, TXNDC5, TYMS, U2AF2, UBA1, UBAP2L, UBASH3B, UBB, UBE2K, UBE2S, UBP1, UBQLN4, UHMK1, UHRF1, USP1, USP14, USP22,
USP24, VARS1, VCL, VDAC1, VDAC2, VPS37B, VWA5A, WAC, WASF2, WBP11, XPO1, XPOT, XRCC5, XRCC6, YARS1, YBX1, YME1L1, YWHAH, YWHAQ, YWHAZ, ZC3H7B, ZNF146
